# K562 WHI-P154 100NM 24H

Organism: Homo sapiens
Source: Enrichr library Sciplex Drug Perturbation Signatures 2025
Set type: genes differentially expressed after treatment with a drug or compound
Resource: https://jaspar.elixir.no/

Up-regulated or higher (499):
AARS1, ABCC1, ABHD18, ABHD2, ABHD3, ACADM, ACAP2, ACOT7, ADCY7, ADGRE2, AFF4, AGO3, AGPS, ALDH1A1, ALDH1A2, AMFR, ANK3, ANKRD27, AP2B1, AP2M1, APBA2, APOBEC3C, APPBP2, ARB2A, ARHGAP11B,
ARHGEF2, ARID3A, ARIH1, ARL15, ARL6IP6, ARTN, ATF7IP, ATL2, ATP1A4, ATP2A2, ATP2A3, ATP5F1E, ATP6V1A, ATXN7, B3GALNT2, BACH2, BCAS3, BCL2L13, BCL6, BCL7A, BDP1, BLTP3A, BMP2K, BMS1, BRIP1,
BZW2, C1QBP, C2CD2, C2CD5, CA8, CAMLG, CASS4, CAVIN1, CBFB, CCDC138, CCDC91, CCS, CCT7, CD151, CD46, CD47, CDC37, CDKAL1, CDT1, CENPF, CENPK, CEP350, CEP85, CEPT1, CHAF1A,
CHD7, CKAP5, CLCN3, CLIP1, CMSS1, COPE, COQ4, CORO2A, COX6A1, COX8A, CREG1, CSMD1, CSNK1D, CTSC, CTTN, CUL1, CUL5, CUX1, CYTH1, DCAF6, DDX10, DDX46, DENR, DGCR8, DGKE,
DHRS3, DIAPH1, DIP2A, DIS3, DLG1, DLK1, DNAH14, DNAJB14, DNAJC1, DNAJC6, DSCAM, DYNC1I2, DYNC1LI1, DYNC2I2, DYNLL1, DYRK1A, EDF1, EFL1, EIF2S1, EIF3I, EIF6, ELP2, EMP3, ENO1, EPC1,
ERC1, ESYT1, ETV6, EVL, EXOC6, FAM133B, FANCI, FARS2, FBXW7, FCHSD2, FHIT, FLNB, FNBP1, FTL, FYB1, GALNT11, GALNT15, GAPDH, GART, GATAD2A, GBE1, GCC2, GDNF, GGA2, GIPC1,
GLG1, GMPR, GNPAT, GOLGA2, GOPC, GPC5, GPC6, GRAP2, GRB10, GRB2, GRIN2D, GSTO1, GSTP1, GTF2F2, GTF2I, H1-10, HBA2, HBG1, HBG2, HDLBP, HELLS, HERC2, HEXB, HIBADH, HILPDA,
HIPK2, HM13, HNRNPD, HNRNPF, HNRNPK, HNRNPM, HNRNPR, HP1BP3, HPCAL1, HS2ST1, HS3ST3A1, HSP90AA1, HSP90AB1, HSPA5, HSPA9, HSPG2, IFNAR1, IFT57, IGF2BP1, IGF2BP3, IGSF1, IKZF4, ILF2, ILF3, IMMP2L,
INO80D, INVS, IP6K1, IRAK1BP1, IRF3, KANSL1, KAT6B, KCNQ5, KDM4C, KIAA1958, KIDINS220, KIF2A, KLHDC10, KLHL18, KLHL23, KPNB1, LARP1, LARS1, LDHB, LDLRAP1, LEPROT, LGALS1, LIN52, LNPEP, LNPK,
LOC112694756, LRCH3, LSM4, LYPLA1, MACO1, MACROD1, MACROH2A1, MANBA, MAPK1, MARCHF7, MBTD1, MCM3, MCM7, MED26, MICAL3, MIDN, MKRN3, MRPS18B, MSL2, MSMO1, MTA3, MTCH1, MTHFR, MTO1, MUSK,
MYO18B, MYO9B, MYSM1, NAA15, NAMPT, NAPSA, NCAM2, NCAPG2, NCOA1, NCOA2, NDUFB9, NEDD4, NEK7, NFAT5, NFATC3, NIPBL, NKTR, NPLOC4, NQO1, NR3C1, NSMAF, NSUN2, NUCB1, NUCKS1, NUDCD3,
NUDT4, NUMB, ORC6, OSBPL9, OXSR1, P4HA1, PAPOLA, PCDH9, PCGF6, PCM1, PCSK6, PDE4D, PDLIM1, PEAK1, PFN1, PGAP2, PGPEP1, PHTF2, PI4KA, PICALM, PIGN, PIK3CB, PIP4K2A, PKM, PLEC,
PLIN3, PLOD1, PMEPA1, POLE, POLE2, POLK, POTEF, PPFIA1, PPIG, PPIP5K1, PPM1F, PPP1R12A, PPP2CA, PPP3CC, PPP4R3A, PRDX2, PRKAR2A, PRKCB, PRKCQ, PRKDC, PRKX, PSMA1, PSMD5, PTH2R, QTMAN,
R3HDM2, RAB10, RAB3GAP1, RABGAP1, RABGAP1L, RABL6, RACK1, RAD51B, RALGAPA2, RANBP2, RAP1B, RAP1GDS1, RBL1, RBM3, RBM6, RBMX, RDH10, RDH11, RDX, RFX2, RHAG, RNF115, RNF217, RNF4, RPF2,
RPL10A, RPL13A, RPL14, RPL15, RPL28, RPL31, RPL32, RPL37, RPL4, RPL5, RPL7A, RPLP0, RPLP1, RPLP2, RPS18, RPS23, RPS3, RPS5, RPS6, RPS8, RPS9, RRAS2, RRM1, RRP36, RSRC2,
RSRP1, RUFY2, RUNX1, SBNO1, SEPTIN11, SERINC1, SERTAD2, SESN2, SFMBT1, SFTPA2, SGMS1, SH3D19, SIPA1L1, SKP1, SLC25A12, SLC25A13, SLC25A15, SLC25A17, SLC25A21, SLC25A33, SLC25A42, SLC25A5, SLC39A11, SLC5A3, SLC7A11,
SLC8B1, SMARCC1, SMYD3, SORCS1, SPG7, SPOP, SQLE, SRFBP1, SRRM2, SSR2, ST3GAL2, STAT3, STK38, STON2, SUSD1, SYCP2, SYNGAP1, SYNJ1, TAC4, TALDO1, TANK, TASOR2, TBC1D9B, TBCA, TBCK,
TCF20, TCF25, TCF3, TCF7L2, TEX15, TIMM13, TIMP3, TM9SF4, TMEM120B, TMEM123, TMEM192, TMEM267, TMEM68, TMOD3, TNFAIP8, TNNT1, TOP2B, TOR1AIP2, TOX4, TPGS2, TRAPPC3, TRAPPC9, TRIM37, TRIT1, TRNT1,
TRPM7, TSEN2, TTBK2, TTC19, TTC3, TUBA1B, TUBA1C, TUBB, TYW1B, UBE2E1, UBE3C, UBE4B, UBQLN1, UBR2, UBTF, UNC13D, UPF2, UQCRH, URB1, USP14, USP3, UTRN, VEZT, VIM, VPS41,
VPS72, WIPF2, WNT5B, XIAP, XPO1, XPO5, XRRA1, YARS1, YWHAE, ZBTB38, ZC3H15, ZER1, ZFYVE16, ZKSCAN1, ZNF100, ZNF124, ZNF142, ZNF280D, ZNF429, ZNF611, ZNF638, ZNF846, ZYX, ZZEF1

Down-regulated or lower (499):
ABCA3 ABCA7 ABCC4 ABCC5 ABL1 ACACA ACBD6 ACSL3 ADAM9 ADAMTS3 ADD3 ADGRB3 ADGRE5 ADIPOR2 ADNP AFF1 AFG1L AFG2A AGAP1 AGPAT3 AK1 AKAP11 ANAPC5 ANK1 ANKIB1
ANKRD10 ANKRD13C ANLN ANO10 ANP32B ANXA11 AOPEP AP3B1 AP3D1 ARHGAP21 ARHGAP35 ARHGAP6 ARID1B ARID2 ARIH2 ASH1L ASXL1 ATF6 ATP1B3 ATP6AP1 ATP6V0E1 AVL9 BBX BCL2L1 BCR
BLTP1 BLZF1 BPTF BRAF BRD4 BSG BTBD1 CAB39 CADM2 CANX CAPZB CBX5 CCDC88A CCND3 CD2AP CDC14A CDC27 CDC73 CDCA2 CDH12 CDK19 CDK6 CDYL CELF2 CEP128
CEP170 CEP20 CEP295 CEP85L CERT1 CHD9 CHST11 CLASP1 CLCN7 CLIC4 CLINT1 CLIP2 CLTC CMC1 CMC2 CMPK1 CNKSR3 CNOT10 CNOT6L COA1 CPED1 CRADD CRKL CSNK2A2 CSPP1
CSTF3 CTBP2 CTDSPL2 CTNNA1 CTNNB1 CTNNBL1 CTSD DAD1 DARS1 DBT DCAF1 DCAF10 DCP2 DDX17 DDX42 DDX50 DENND4A DHDDS DHX37 DIP2B DMD DNAJB6 DNPEP DOCK11 DSG2
DSTYK DYNC1H1 EEFSEC EFCAB14 EGLN1 EIF3A EIF3H ELAPOR2 ELL2 ELOVL5 ELOVL6 EML4 ENOSF1 ENTPD5 EP300 EPRS1 EPS15L1 ERBIN ESRRB ETNK1 EYA3 EZH2 FAF1 FAM184A FAM222B
FBXL13 FBXO28 FBXO34 FGF13 FNDC3B FOXK2 FOXN2 FOXP1 FRYL FUBP3 FXR1 G3BP1 G3BP2 GABRG3 GALNT2 GALNT5 GAN GATAD2B GATD1 GDA GFOD1 GFPT1 GLCCI1 GLUL GMDS
GNL2 GNPDA1 GPHN GSE1 GSTCD H2BC11 HERC1 HIP1 HIPK3 HIRA HYOU1 IGF2BP2 INO80 INTS6 INTS8 INTS9 IPMK IREB2 ITGB5 ITPR1 JARID2 JMJD1C KCMF1 KDM2A KDM3B
KDM4B KDM5A KDM5C KHDC4 KIF13A KIF14 KIF18B KIF4A KLHL24 KMT2A KMT2E KNTC1 KRIT1 KRT18 KSR1 LARP4 LCORL LETM1 LIMK1 LIN9 LMBR1 LRP12 LRPPRC LRRC8B LSG1
LTN1 LUC7L LYRM4 MACC1 MACF1 MAGI3 MAN1A1 MAP2K1 MAP4 MAPK6 MARCHF3 MBD5 MBNL1 MBOAT2 MCM3AP MCPH1 MED13 MED13L MED15 MFSD12 MGAT5 MICU1 MKLN1 MMS22L MON2
MPHOSPH9 MPZL1 MRPL48 MSI2 MSL1 MSN MTCL2 MTFR1 MTG2 MTHFD1L MTREX MTX2 MYB MYO1D NAP1L1 NAP1L4 NAV1 NCOA7 NDUFS4 NF1 NFATC2IP NFIA NFX1 NFXL1 NMT1
NOP58 NPEPPS NR6A1 NRDC NSD1 NSD3 NT5DC3 NUP153 NUP210 OCIAD1 OSBPL8 PABPC1 PACS1 PAICS PAIP2 PARG PARK7 PDE8A PDSS2 PHACTR4 PHAF1 PHF12 PHF21A PHKB PIF1
PIGK PIK3C2A PIK3CA PKN2 PLCL1 PLEKHA2 POFUT4 POLA1 POLA2 POU2F1 PPARD PPM1E PPM1G PPP1R21 PPP2R5C PRAME PRC1 PRKAR1B PRKCI PROC PRRC2C PSMA5 PSMB2 PSMD14 PSME4
PTK2 PTP4A2 PTPN12 PTPN4 PTTG1IP QKI R3HDM1 RAB11FIP1 RAB1A RAB3GAP2 RAB7A RABEP1 RABEPK RAD51C RASSF3 RB1CC1 RBBP4 RBBP6 RBM33 RBPJ RC3H2 RCC1 RCOR1 RERE REV1
RHOH RLF RNASE3 RNF111 RNF121 RNF168 RPL22 RPL27A RSBN1 RTN4 SAMD4A SAMSN1 SART1 SCAF4 SCAF8 SDHC SEC31A SEL1L3 SEMA3A SEPTIN9 SERF2 SESN1 SETD2 SF3A2 SFPQ
SFXN1 SH3GLB1 SIK3 SLC16A1 SLC2A3 SLC35F5 SLC38A1 SLC9D1 SLTM SMARCA2 SMARCA4 SNAPC4 SND1 SNX14 SNX6 SNX9 SOX6 SP3 SPIDR SPIRE1 SREBF2 SRPK2 SRSF4 SSBP2 SSBP3
SSR1 STAU1 STIM2 STIP1 STRN3 STX3 STXBP4 STXBP5 SUMO1 SUPT3H TAF1 TAF15 TAF4B TAF8 TBL1XR1 TCAF1 TEAD1 TET1 TET2 TFCP2 TFPI TGOLN2 THADA TJP1 TMEM131
TMEM161A TMEM43 TMSB10 TNFRSF10A TNFRSF10B TNIK TNPO2 TNPO3 TNRC18 TOP1 TPR TPT1 TRAF3 TRMU TTC7A TTC7B TTF2 TTI1 TTLL11 TUT7 UBA2 UBA6 UBAP2 UBE2D3 UBE2J2
UBE2K UBE2N UBR1 UBXN4 UBXN7 UCHL5 UFD1 URI1 USP15 USP25 USP32 USP34 USP47 USP6NL VCL VKORC1L1 VMP1 VPS13B VPS8 VWDE WAPL WWOX WWP1 WWP2 XPR1
XRCC2 XRCC5 XYLB YES1 ZBTB43 ZC3HC1 ZCCHC10 ZCCHC7 ZDHHC17 ZFAND3 ZFPM1 ZFYVE9 ZNF260 ZNF346 ZNF445 ZNF496 ZNF721 ZNF789 ZNF800 ZNF83 ZNHIT6 ZRANB2 ZSWIM7 ZYG11B
